Organism: Homo sapiens
Source: Harmonizome dataset LINCS L1000 CMAP Signatures of Differentially Expressed Genes for Small Molecules
Set type: small molecule perturbation
Association: gene-small molecule associations by differential expression of gene following small molecule perturbation
Measurement: gene expression by L1000 assay

Increased expression (6):
- ARF3 (ARF GTPase 3)
- C3 (complement C3)
- AZGP1 (alpha-2-glycoprotein 1, zinc-binding)
- BPHL (biphenyl hydrolase like)
- TFAP2B (transcription factor AP-2 beta)
- CEP57 (centrosomal protein 57)

Decreased expression (16):
1060P11.3, CALB1, KLF6, CEMIP2, IFI6, CADM1, THBS1, NEDD9, DHRS2, TIPARP, CCN2, FAIM, ID1, CEACAM7, CDC42, IGFBP3

Set: BRD-K12057390_-666_A375_6.0_h_10.0_um
